BRD-A75517195_thiazolopyrimidine_A549_24.0_h_40.0_um
Homo sapiens, Harmonizome dataset LINCS L1000 CMAP Signatures of Differentially Expressed Genes for Small Molecules

Set type: small molecule perturbation
Association: gene-small molecule associations by differential expression of gene following small molecule perturbation
Measurement: gene expression by L1000 assay

Increased expression (56):
- HERPUD1 (homocysteine inducible ER protein with ubiquitin like domain 1)
- ANXA3 (annexin A3)
- TFF1 (trefoil factor 1)
- WARS1 (tryptophanyl-tRNA synthetase 1)
- FXYD3 (FXYD domain containing ion transport regulator 3)
- HBEGF (heparin binding EGF like growth factor)
- FOSL1 (FOS like 1, AP-1 transcription factor subunit)
- SNHG32 (small nucleolar RNA host gene 32)
- FLNB (filamin B)
- CD69 (CD69 molecule)
- GADD45A (growth arrest and DNA damage inducible alpha)
- YARS1 (tyrosyl-tRNA synthetase 1)
- SERPINB2 (serpin family B member 2)
- TAF1D (TATA-box binding protein associated factor, RNA polymerase I subunit D)
- AARS1 (alanyl-tRNA synthetase 1)
- UPP1 (uridine phosphorylase 1)
- STC2 (stanniocalcin 2)
- N4BP2L2 (NEDD4 binding protein 2 like 2)
- TRIP6 (thyroid hormone receptor interactor 6)
- CEBPG (CCAAT enhancer binding protein gamma)
- JUN (Jun proto-oncogene, AP-1 transcription factor subunit)
- RGS5 (regulator of G protein signaling 5)
- ASNS (asparagine synthetase (glutamine-hydrolyzing))
- FHL2 (four and a half LIM domains 2)
- AREG (amphiregulin)
- GRB10 (growth factor receptor bound protein 10)
- CDKN1A (cyclin dependent kinase inhibitor 1A)
- FKBP11 (FKBP prolyl isomerase 11)
- VEGFA (vascular endothelial growth factor A)
- TRIB3 (tribbles pseudokinase 3)
- CHAC1 (ChaC glutathione specific gamma-glutamylcyclotransferase 1)
- PPARG (peroxisome proliferator activated receptor gamma)
- CEACAM6 (CEA cell adhesion molecule 6)
- DDIT3 (DNA damage inducible transcript 3)
- IARS1 (isoleucyl-tRNA synthetase 1)
- TSC22D3 (TSC22 domain family member 3)
- FOSB (FosB proto-oncogene, AP-1 transcription factor subunit)
- PTGER4 (prostaglandin E receptor 4)
- INPP4B (inositol polyphosphate-4-phosphatase type II B)
- SARS1 (seryl-tRNA synthetase 1)
- CSGALNACT2 (chondroitin sulfate N-acetylgalactosaminyltransferase 2)
- IER3 (immediate early response 3)
- PTP4A3 (protein tyrosine phosphatase 4A3)
- MICAL2 (microtubule associated monooxygenase, calponin and LIM domain containing 2)
- EREG (epiregulin)
- SERPINE1 (serpin family E member 1)
- KLF4 (KLF transcription factor 4)
- GRIA2 (glutamate ionotropic receptor AMPA type subunit 2)
- CARS1 (cysteinyl-tRNA synthetase 1)
- PLCB1 (phospholipase C beta 1)
- GFPT1 (glutamine--fructose-6-phosphate transaminase 1)
- CXCL3 (C-X-C motif chemokine ligand 3)
- SLC7A11 (solute carrier family 7 member 11)
- S100P (S100 calcium binding protein P)
- PDGFA (platelet derived growth factor subunit A)
- XBP1 (X-box binding protein 1)

Decreased expression (79):
- 1060P11.3
- AKR7A2 (aldo-keto reductase family 7 member A2)
- AMIGO2 (adhesion molecule with Ig like domain 2)
- AURKB (aurora kinase B)
- BIRC5 (baculoviral IAP repeat containing 5)
- C3 (complement C3)
- CADM1 (cell adhesion molecule 1)
- CCNB2 (cyclin B2)
- CCND3 (cyclin D3)
- CD46 (CD46 molecule)
- CDC25A (cell division cycle 25A)
- CLU (clusterin)
- COL4A5 (collagen type IV alpha 5 chain)
- CP (ceruloplasmin)
- DHCR24 (24-dehydrocholesterol reductase)
- DHFR (dihydrofolate reductase)
- DNAJA1 (DnaJ heat shock protein family (Hsp40) member A1)
- DPYSL2 (dihydropyrimidinase like 2)
- DTL (denticleless E3 ubiquitin protein ligase adapter)
- DUT (deoxyuridine triphosphatase)
- ENO1 (enolase 1)
- EPHX1 (epoxide hydrolase 1)
- FEN1 (flap structure-specific endonuclease 1)
- FN1 (fibronectin 1)
- GINS2 (GINS complex subunit 2)
- HACD3 (3-hydroxyacyl-CoA dehydratase 3)
- HES1 (hes family bHLH transcription factor 1)
- HSP90AA1 (heat shock protein 90 alpha family class A member 1)
- HSP90AB1 (heat shock protein 90 alpha family class B member 1)
- HSPA1A (heat shock protein family A (Hsp70) member 1A)
- HSPA8 (heat shock protein family A (Hsp70) member 8)
- HSPH1 (heat shock protein family H (Hsp110) member 1)
- ICMT (isoprenylcysteine carboxyl methyltransferase)
- ID3 (inhibitor of DNA binding 3)
- ID4 (inhibitor of DNA binding 4)
- IDI1 (isopentenyl-diphosphate delta isomerase 1)
- IGFBP3 (insulin like growth factor binding protein 3)
- KCTD12 (potassium channel tetramerization domain containing 12)
- KIF14 (kinesin family member 14)
- KLHDC3 (kelch domain containing 3)
- LMNB1 (lamin B1)
- LYPD1 (LY6/PLAUR domain containing 1)
- MCM10 (minichromosome maintenance 10 replication initiation factor)
- MCM2 (minichromosome maintenance complex component 2)
- MCM3 (minichromosome maintenance complex component 3)
- MCM7 (minichromosome maintenance complex component 7)
- MLEC (malectin)
- MSH6 (mutS homolog 6)
- MYLK (myosin light chain kinase)
- NRIP1 (nuclear receptor interacting protein 1)
- NUSAP1 (nucleolar and spindle associated protein 1)
- OIP5 (Opa interacting protein 5)
- PBX1 (PBX homeobox 1)
- PCLAF (PCNA clamp associated factor)
- PEG10 (paternally expressed 10)
- PGK1 (phosphoglycerate kinase 1)
- PKM (pyruvate kinase M1/2)
- PLK1 (polo like kinase 1)
- PON2 (paraoxonase 2)
- RARRES1 (retinoic acid receptor responder 1)
- RBP1 (retinol binding protein 1)
- RFC5 (replication factor C subunit 5)
- RRM1 (ribonucleotide reductase catalytic subunit M1)
- RRM2 (ribonucleotide reductase regulatory subunit M2)
- SCD (stearoyl-CoA desaturase)
- SLC16A3 (solute carrier family 16 member 3)
- SLPI (secretory leukocyte peptidase inhibitor)
- TGFBI (transforming growth factor beta induced)
- TMEM14A (transmembrane protein 14A)
- TNFSF10 (TNF superfamily member 10)
- TOP2A (DNA topoisomerase II alpha)
- TOX3 (TOX high mobility group box family member 3)
- TRIB2 (tribbles pseudokinase 2)
- TSPAN12 (tetraspanin 12)
- TSPAN6 (tetraspanin 6)
- TUBB4B (tubulin beta 4B class IVb)
- TYMS (thymidylate synthetase)
- VCAN (versican)
- WNT5A (Wnt family member 5A)
